Organism: Homo sapiens
Source: Harmonizome dataset LINCS L1000 CMAP Chemical Perturbation Consensus Signatures
Set type: small molecule perturbation
Association: gene-small molecule associations by differential expression of gene following small molecule perturbation
Measurement: gene expression by L1000 assay

Increased expression (220):
SLC9D1, UCP3, MTCH1, CORO1B, ALX1, ARPC1A, PLCD1, CRYAB, MYL7, FGF17, DENND5A, PLEKHM2, CCL17, PHLPP1, GNB1, NFKBIL1, TEX261, MAPRE1, HBZ, KIF1B, APLNR, FOXN1, ZNF175, PLTP, NOX5,
RRAGD, RAB13, SEPTIN11, CRLF1, WDR1, RBM14, PMP22, ADCY8, AGPAT1, ERCC6L, EIF4B, ZDHHC18, APC2, MYOD1, LTA4H, UBL3, IRX5, BBS1, TUBB3, NMB, TADA3, MXRA8, GDF5, SMARCD1, FAM171A1,
WRN, SPX, TAL1, GIGYF2, TBC1D1, KCNQ1DN, KCNG2, PRSS53, BCL2L11, STXBP1, ITGB3, MEPCE, SIK2, UNC119B, PPP2CB, SIDT2, TUBB2A, UTP20, SALL1, KRT16, EXTL2, ZNF197, NPC2, ARL2, RHAG,
EEF2, MMS19, NAP1L3, EIF3F, TBC1D5, GPR135, DIDO1, GPX3, BCL2, P3H1, DUOX2, CHFR, MYL9, NKX2-1, NPY1R, BCL11B, ATP7B, PTCRA, PCDHB11, OLFML2B, MAN2A1, USP11, MAPK6, BTN2A3P, STAU1,
PSMD3, FBXW4, FBRS, GPATCH3, EHBP1, SELP, PDLIM4, CRTAP, ZFPL1, CYFIP1, RPL11, ALOX15, PHTF1, TFG, ELK1, RSU1, ASMT, BST1, FAM107A, ZBTB39, DPP3, DNASE1L1, CASC3, SIAH2, TTC27,
GOLGA4, RUSC1, CEMIP2, POFUT1, DNAI2, PHF3, CLCN1, PABPC4, GTF3C2, HNRNPUL2, NSD2, KCNQ3, GRAP2, BHLHE40, GSN, SIK3, DHX57, MYO1D, SERPINB4, GP1BA, UBE4B, ATP2B4, BEX3, SEM1, HERC1,
RTN3, EYA3, BRPF1, ATP5F1A, NMRK2, SPTLC2, ARF1, PAPPA, SPRR3, IMPDH2, IQCC, SRPRA, CA14, USF2, PGD, OSBPL9, CASR, PLAGL2, FLT4, WDR48, ANKRD28, CFAP70, KCTD7, CHD7, ITPKB,
KAT5, POU6F1, TATDN2, HOXB3, UBAP2L, PRB1, PCBP1, GCNT1, GPATCH8, MPHOSPH10, ABAT, ARHGAP19, PLD3, GIMAP5, GNL1, ALDH3B1, SLC43A1, SOX11, NUDT4, TBX19, RDH8, EDA, RAPGEFL1, KCNC2, CCT4,
CCDC92, SSUH2, PCF11, KLF12, KDM1A, LSS, SERPINB3, MAGED1, EP400, WBP1L, FIBP, ZDHHC7, SSRP1, WFDC8, GNG5, GDF2, PITRM1, AHCYL2, ENTPD2, F11R

Decreased expression (287):
EXT1, GUSBP3, TSN, MGST2, POLR1B, PRR11, DAPP1, ZNF611, MFSD11, ATP8B1, DNMT3L, ZNF721, CAMSAP2, ALPK1, FBXW12, HOXD1, ZNF160, ZNF701, DIP2A, STK10, PTPN13, ZNF562, THAP10, GLOD4, SLITRK2,
POPDC2, HAUS2, EGLN3, POLR2J4, KCNA1, TRIM2, RAPGEF3, STXBP5L, XRCC2, CASP6, TRAPPC13, SNRPD3, AMIGO2, ADAT1, CETN3, GTF2H3, LRRC49, RFNG, TNFRSF8, NDUFA6, ANXA9, UBQLN4, PODNL1, SIM2, PRR15L,
HNRNPH1, ZNF44, C17orf75, ELOVL6, ARNT2, ARFIP1, RIMS2, AGFG2, IL13RA2, TMEM177, ARF6, LRRC37A3, TMEM40, GRIA3, TAOK1, IL20RA, SLC4A8, CYP17A1, LRTM1, PTPRK, ZSCAN9, NBR2, PCLO, GABRA4, RLBP1,
MEGF6, ZDHHC8BP, NUDT2, BTBD18, DGKA, TRPM8, ZNF654, ADAM17, CCZ1B, CDH10, DBF4B, NUP42, CXADR, LSP1, LPAR2, ASPHD1, KRT32, HTR4, ENTPD5, ZNF432, PTGS2, SYBU, ZNF354A, DUS2, SUCLA2,
STEAP1, VTCN1, NUP43, GTF2H2B, ZP2, NPIPB3, TRIM45, NR0B1, ALDH3B2, SAR1B, ACSL1, PON3, PGAP4, TUSC3, SNRPA1, INTS7, PKP2, CYP39A1, PLSCR2, KRTAP2-4, OR3A1, NME6, APOBEC3C, MAP2K7, TRIM10,
PGK1, PAGE4, SSPN, PRKAR1A, PRND, API5, NCALD, AADAC, CAV2, NEK2, RPUSD2, ACD, PIN4, PON1, CACNB4, ZNF226, DSC1, SORCS3, CRB1, RBPJL, NTNG1, DPEP3, INHBB, DCLK2, SH2D3A,
IKZF2, GPR15, HSF2BP, PHC3, MRPS10, FAM186A, GALNT8, MRM3, KLK8, ZNF652, MAP3K20, COQ6, APOBR, WBP4, HSD17B2, RFPL2, TYW2, MCAT, PLAC1, RGS17, ZNF205-AS1, CORO2A, CEMIP, PRKCE, IKBKB,
ZNF136, TAS2R3, CABIN1, ZNF702P, GPC5, NPAS2, POM121L9P, VEZT, IL1A, CRYBB2P1, MATCAP2, LECT2, KCNJ5, CD44, PTHLH, TP53AIP1, SLC16A10, OPCML, LAMB4, TPRA1, FAM169A, PSMD5, SNX29, ZNF223, FRMD4A,
SLC34A2, PPCS, ITIH4, CCIN, ZNF544, CLEC4E, ZNF665, MBTD1, PATJ, PVT1, MFSD6, ERGIC2, SNRPN, FBXW7, QRSL1, ZFP2, WDR73, CYP4B1, OAZ3, ACSL6, FRMPD4, GGTLC1, N4BP2L2, SYNJ2BP, PAK6,
ZNF180, MARCHF1, LRRTM4, COL19A1, MTCL2, ENDOU, ZNF23, ZNF587, IL9R, RFPL3, ATP2B2, LIN7B, OR7A17, BRINP3, WNT16, AGL, UFM1, GABRB2, POPDC3, RHBG, SBSPON, LHX2, CLGN, FGF12, TIGAR,
TNFSF8, PEX11A, RFPL1S, RIMS1, LIMK2, FLCN, KIRREL1, TCP11, ARHGAP29, RPL10, GABRA2, NUFIP1, FILIP1L, DGKG, PHKA1, SCN8A, PIK3R5, PDZD2, TMSB10, TTLL7, NOD2, CNTN1, H2BC5, ZCCHC10, KIF13A,
SUSD4, CLUHP3, BOLA1, SEMA3C, FAM76A, IL15, TCF21, PLA2R1, ZNF778, KIR2DL4, TRAPPC2, MRPL13

Set: BRD-K28414977
